Gene list: Sulfisoxazole-2500 mg/kg in Corn Oil-Rat-Liver-3d
Species: Rattus norvegicus
Database: Enrichr library DrugMatrix
Set type: genes differentially expressed in rat or human cells and tissues after a compound
Resource: https://ntp.niehs.nih.gov/drugmatrix/

Up-regulated or higher (286):
Timm10b, Sult2a1, Junb, Ube2b, Serping1, Depp1, Auh, Selenop, Atp2b1, Nudt4, Pdia4, Serpina3n, Hsd17b10, Pbld1, Ybx1, Hmox1, Tmt1a, Fmo3, Syvn1, Apcs, Lcn2, Eif4a1, Asgr2, Chmp5, C3,
Atp5f1a, Nme2, Tomm20, Pabir1, Acadvl, Cyp3a23-3a1, Sec23b, Banf1, Ndufs2, Ctsl, Slc3a2, Slc44a4, Pgk1, Pecr, Pdcd6, Spp2, Rps19, Sts, Serpina3m, Akr1c14, Emc3, Ugt2b15, Rps15, Nptxr, Son,
Gda, Gsta3, Apoe, Irak1, Agt, Gnmt, Capn15, Kcna2, Rpl32, LOC679725, Arf4, Slc38a2, Uox, Ldhal1, Sdcbp, Chst10, Rpl23, Os9, Mfsd2a, Plrg1, C5l1, Nqo1, Tm4sf4, Stat3, Chdh,
Dnajb9, Vrk3, Pklr, Fbxw5, Pmpca, Orm1, Hnrnpk, Tgoln2, Rps7-ps20, Lurap1l, Slc38a4, Papss1, Hmga2, Rbm8a, Pdcd2, Nrbp2, Ppp4r3a, Pcsk6, Herpud1, Glod5, Rapgef4, Pld2, Ak2, Cdc50a, Fahd2a,
Selenof, Fth1, Rps8, Dnajc3, Gdf15, Rcl1, Mrps28, Kdelr1, Sec11c, Tmem150a, Aadat, Atg12, Tars1, Pnpla2, Bag3, Ran, Timm8a1, Fyttd1, Zfp638, Sars1, Hspa8, Irf2bpl, Ninj1, UGT1A6, Atp5mf,
Adora3, Uqcrh, Rpl35a, Atf3, Tmed7, Sult1a1, Nherf1, Sec22b, C4bpa, Nlgn2, Clta, Ibsp, Cyp8b1, Agpat2, Ltap1, Hibadh, Creld2, Cope, Cnot8, Cp, Psmb4, Slc37a4, Glyatl2, C4bpb, Pcca,
Faap24, Dusp2, Mtor, Ube2g2, Psma5, As3mt, Eef1b2, Kmt2b, Popdc2, Mgat3, Mag, Mrps5, Hsd17b12, Ppcs, A2m, Cfi, Map2k5, Gabarap, Ehhadh, Lbp, Yars1, Apoa5, Grpel1, P4hb, Vmp1, Rbm3,
Cyp2c6, Mrpl41, Asgr1, Fetub, Suclg1, Havcr1, Krcc1, Il1rap, Rbis, Atp5mc1, Acox1, Mgst1, Ece1, Fmo5, Tmem38b, Net1, Cxcl1, Serp1, Pcolce, C2, Cyp1a2, Prkar2a, Sorbs1, Ttn, Rbp1,
Ifrd1, C17h6orf62-ps1, Rps6, Rab5if, Serpina11, Ndufv2, Hmgb1, Vtn, Pts, Prxl2b, Rida, Sephs2, Eci3, Decr1, Zc3h15-ps3, Chpt1, Rpl12, Ghdc, Ndfip1, Tmed2, Hp, Tmed9, Itih4, Hadhb, Nop10,
Tat, Cyp51, Vps51, Cyp3a18, Inhbe, Rpsa, Nupr1, Manf, Hspa5, Serpina10, Cltc, Slc4a4, Lcat, Fgb, Cox7b, Tfrc, Dapk1, C1s, Shmt2, Tacr1, Tmem14c, Retreg1, Azgp1, Tmem208, Btg2,
Etfb, Psma2, Cpt2, Rps5, Smim14, Crot, Slc38a3, Dhdds, G6pd, Mmp2, Kdelr2, Mtss1, Acads, Ctsh, F10, Smad5, Icam1, Itih3, Txnip, Tmem256, Timm10, Gadd45a, Rab17, Churc1, Rps10,
Glul, Enc1, Dstn, Fkbp11, Sert1, Col18a1, Scn4a, Amacr, Lamp1, Pxmp2

Down-regulated or lower (314):
Helz2 Cbs Crb3 Sec11a Psme1 Sigmar1 Pon1 Nr1h4 Manba Msmo1 Mrpl10 Slc22a18 Tmem50a Cisd1 Mvd Abcc2 Baat Itpa Akr1d1 Id3 Slc66a2 Mrps25 Lhpp Ddc Tmem53
Ccdc80 Cela1 Acsl4 Apoa1 Hsd17b6 Pck1 Cpn1 Eef2 Hbs1l Atp5f1d Rab38 Cdk1 Arhgef19 Apoc1 Ppa1 Grhpr Cuta Use1 Osbpl9 Serpind1 Pmvk RGD1564906 Rpl10 Khk Ang
Stac3 Cyb5a Papss2 Tubb4b LOC100125365 LOC120101643 Abcb6 Dram2 Mpst Abca8a Pgrmc1 Arpin LOC100910973 Prdx1 Stmp1 Abcb11 Dpys Slc10a1 Atp5po C9 Adprs Urah Rdh11 Hao2 Tle5
Gck Snrpel1 Gstm1 LOC685548 Ca3 Mtch2 Znrf1 Pgap6 Taldo1 Rps3a Cdh1 Retsat Cyp7a1 Trappc1 Gnpnat1 Adi1 Atp5mc3 Cyp2c22 Mtarc1 Acadl Rcbtb2 Sccpdh Gusb Dgat2 Hadh
Vdac2 Fabp7 Tmem97 Nfe2l2 Cxcl12 Ethe1 Marchf6 Fcna Acsl3 Sub1 Cavin3 Cyp2c11 G6pc1 Otc Pfdn1 Sgta Acaa2 Fmo1 Prodh2 Nipsnap3a Csrp1 Hspe1 Rps17 Tent2 Sod1
Rarres2 Slc19a2 Cdip1 Alb Swi5 Acp2 Dio1 Cideb Aif1 Txn1 Ei24 Btf3 Hal Gbe1 Coa5 Cdo1 Adhfe1 Ctsc Ptgr1 Acss2 Ldha Unc5a SULT1C1 St3gal6 Psmg1
H1f0 Anapc5 Slc22a7 Acy1 Maob Selenbp1 Fabp1 Avpr1a Tsku Snx3 Tpt1 Hsd17b2 Canx F5 Cox5a Tmem205 Comt Bkgd Sumo3 Aasdhppt Rnf10 Cept1 Erp29 Pttg1ip Slc22a1
Agxt2 Cyp2a2 Hacd2 Mrpl15 Acsl1 Stmn1 Gc Samm50 Insig2 Slc39a8 Akr1a1 Apoa2 Oxa1l Gk Xpo7 Ppp1r3c Prdx2 Acadm Ugdh Mpc1 Ndufb8 Mrps7 Nme3 Vkorc1 Pgam1
Hacl1 Pkig Prkd3 Dab2ip Tpcn1 Atp5pb Ubl4a Lamtor2 Rnf5 Sf3b2 Notch2 Cyp2f4 Gsta2 Me1 Mrps12 Mcee Nr0b2 Bzw1 Dhrs1 Acly Atp6ap2 Copz1 Acaa1b Txndc12 Echdc1
Plbd2 Pnp Aldh3a2 Kynu Cdc42 Hmgn1 RGD1565157 Clpx Uqcrc2 Upb1 Mrfap1 Nrep Ndufs7 Tcp1 Cpb2 Fdft1 Spcs3 Abhd14b Wbp2 Osgin1 Ndufb11 Abcc6 Agl Serpina3c Mtarc2
Sparc Pemt Ncln Slc40a1 Ccdc47 Lamtor1 Mrpl17 Flna Pdia3 Mrpl16 Hrg Yipf1 Npc2 Gckr Zfp36l1 Jtb Mdh2 Alad Nipsnap1 Larp7 Wdr11 Btbd2 Tyrobp Cops9 Adipor2
Akr7a3 Fads2 Cox19 Ndufb10 Fads1 Nit1 Cd74 Emc10 Nsdhl Cyp4f6 Thnsl2 Lias Nedd8 Trap1 Pigr Ephx1 Adh1c RT1-Da Psma4 Cth Psmb9 Atp5mc2 Fcgrt Slc2a2 S100a16
Gstt3 HSD3B Acox2 Ccl6 Nsmaf Sdhb Mgmt Rnls Gamt Tst Gjb1 Sc5d Rnf19a Ces1c
